Organism: Homo sapiens
Source: Enrichr library Sciplex Drug Perturbation Signatures 2025
Set type: genes differentially expressed after treatment with a drug or compound
Resource: https://jaspar.elixir.no/

Up-regulated or higher (500):
CCDC30, TNFRSF21, PHF21A, SMIM14, REEP6, CLIP1, SAMHD1, SFMBT2, VEZT, NSUN7, KIAA0513, HECW2, GPR157, GAN, JUP, TRAFD1, JAZF1, NEBL, ERG28, MVP, IQSEC1, ATP11A, COL4A5, YWHAG, CGN,
GNGT1, FRA10AC1, BTBD1, DSTN, FEZ2, ZBTB38, ANKIB1, FSTL3, ZNF787, RIGI, STT3B, EEF1A2, MYH9, NMNAT2, SERPINA3, PPP1R9A, BABAM2, DAZAP2, RERG, YWHAZ, CALM1, ATXN1, LDAH, IGF1R, CHD4,
PHGDH, ZC3H13, GNAI2, KAZN, CD109, PARP14, KRT8, IQCN, S100A14, BRWD3, UBL3, PAWR, QPRT, ARID2, SYT12, RAB31, LRRC75A, NCAM2, HUWE1, PNKD, UBE2E2, IER2, ADGRL1, SPTSSB, PIAS1,
BCAS3, METAP2, RNF43, DNM1L, MYADM, NEDD8, GSE1, TXNIP, ACTR10, TBC1D32, OSBPL10, TMEM168, UBR5, ARHGAP12, PCDH7, VGLL4, GLRA3, LRSAM1, GRAMD1A, ADGRG1, PARD6B, MYH14, MCL1, RPL36AL, THRB,
B2M, BST2, NRCAM, DNMT3A, SIL1, DHRS2, MUSK, ADAM15, AKIRIN1, DHX57, ITGB6, ZNF91, HIPK2, CAP1, RDX, EPHA4, PRKAA1, ULK1, COL4A6, ZKSCAN1, SCCPDH, RPS28, SAMD9, MYL12B, TSPAN31,
SLC23A1, ARF6, RNF24, DLC1, PPM1K, BCL2L13, MAP3K14, CAMK1D, TNFRSF10B, SUCO, ZNF331, PAPSS2, EIF2B2, ERBB4, RPL6, IGFBP5, RNF223, NAPEPLD, RMND5B, CCDC148, POTEF, CD47, ZNF254, IKZF2, NOVA1,
HSH2D, DTNA, PRKD3, WIPF1, B4GALT1, AREG, SLC9A1, PIP5K1A, KDM4C, TPD52, HMCN1, UQCRQ, SLC39A6, COA1, TXNRD1, MIDEAS, JUN, DNMBP, CHST11, GABPB1, LGALS1, C1QTNF6, PPP4R3A, PER3, MGLL,
ATP2B4, SH3KBP1, TBC1D2B, PGPEP1, KRT81, HLA-B, CPA6, FHIT, PLD3, OLFM2, INVS, ZMYND8, PPME1, CPEB3, DNAJC3, KDM5B, IFITM3, S100A11, ZHX2, RHOC, PGR, SEMA3B, ARID5B, SLC25A43, RREB1,
EGFL7, MRTFA, MPP2, MAPT, FBXL2, CHST15, UGDH, UBL4A, MALRD1, CRABP2, MXD1, SLC11A2, EPG5, PPFIA1, RNF213, KLHL5, SAMD12, FNDC3B, FHIP1A, IFI27, TMEM179B, FTH1, ACADVL, CTSD, FBXW8,
NEDD9, HSPB8, FN1, MACC1, WBP1L, SLC25A12, MSI2, SUPT3H, BBX, ADGRV1, ITPRID2, MBD5, ADCY5, TMEM64, EPB41L5, TEAD1, AP1S3, TPST1, CATSPER2, CDYL2, WDR25, DST, CDK18, RARG, COBL,
SLC6A14, JPT1, AFF1, OSGIN2, VMP1, IFI6, TNFRSF11B, PALLD, OPTN, RORA, AQP3, CTSH, ARIH1, ERMP1, ILRUN, SFTPA2, SCD5, TOM1L2, MAPK10, MAL2, MUC1, CDIN1, SP100, ISG20, SCFD2,
AFG1L, PDCD4, ORAI2, LURAP1L, ABCG1, SERINC5, TNS3, KRT18, TSC22D2, TACSTD2, SNX5, GTF2A1, PFKP, RUNX1, NAV1, ACTG1, CASK, MARCHF10, SNX27, KLF6, SGCG, RTN4, CYP24A1, CNN2, TMED10,
TRAK1, S100A10, KCNK6, PODXL, FERMT2, BACE2, SBF2, SEMA3C, RNASEH2A, ZNF618, ZNF217, FOXK2, NR4A1, ANK3, LMCD1, ENPEP, TAOK1, ITPKC, SH3BGRL3, ARL6IP5, LDLRAD3, FLVCR2, FOSB, MT2A, PPA1,
FOXN3, SOX6, TET2, CDPF1, HOOK3, ABAT, NALF1, NBPF19, EEIG2, ZBTB46, KRT80, LPP, MEIS3, GFOD2, SLC9A7, MDK, PTPRK, CHCHD10, CLU, DAAM1, BMAL2, PHLDB2, VCL, INPP4B, SKIL,
AMBRA1, TUBA1A, MAP3K1, SGPP1, STX8, HERC4, SPTBN1, ARL15, MCC, FRK, PLIN3, FLNA, BBS9, KIAA1217, DSCAM, PYGL, MLLT3, SAMD4A, IGFBP4, TPM1, PPM1E, TENM3, LRP1B, SRGAP1, IER3,
KIF5C, LMNA, KRT19, COBLL1, LNX1, ZBTB20, HNRNPDL, RAPGEF1, GPRC5A, RAB27B, THBS1, NHS, HIVEP3, BMERB1, FOXP1, RBMS1, DNM1, KCNJ3, H2AJ, SREBF1, SEMA4B, REEP3, LGALS3, XKR6, SLC7A5,
PBX1, CPEB2, CC2D1A, MAST4, BOLA1, MORC2, PRSS8, ERRFI1, PPM1L, ABLIM3, LMTK3, ZNF710, WWP1, LOC102724023, IGSF1, FRAS1, ABCA12, TPM4, PCED1B, CUEDC1, LITAF, AGPAT3, SCPEP1, CHN1, NOTCH3,
HIF1A, TGFB2, CTNND2, ATRNL1, GSN, MUC16, EGR1, RIMS2, NUMB, KMT2E, FOS, RPL18, SCD, LGALS3BP, TRERF1, IRS1, SLCO3A1, PRLR, HCFC1R1, ADGRG6, GREB1, MAGED1, TRIM2, EGR3, PACS1,
CSRP1, MAML2, TMEM150C, HSPG2, MPZL3, PLEKHF2, IRF2BPL, STC2, ACYP2, PSME1, CALCR, CMYA5, PDIA3, ZFP36L2, NECAB1, RAB29, HIP1, RMDN3, TANC2, DCLK1, HLA-A, KYNU, PKN1, AKAP1, DNAH14,
SMURF1, TMSB10, PMP22, NCOA3, PARP9, ZDHHC9, NAALADL2, NSD3, TEX14, APBB2, DBNDD1, GAA, MORF4L2, ETV6, RASGRP1, GNS, NR4A3, RDH11, ATP6V0E1, SLC4A10, NME7, ZBTB10, ERC2, VAMP8, OPHN1

Down-regulated or lower (498):
MED13, FMN1, FAM193B, NRIP1, BRCA2, EIF4G1, ANKRD11, RPL35, PRKCA, RABGAP1, PMEPA1, WDFY3, ALCAM, CENPE, HNRNPAB, FAM193A, RPS6KB1, MTCL2, ELP2, PRRC2B, ATP9A, HSPD1, PUM2, CKAP5, NUP160,
FUBP3, SLC25A2, MCCC1, FZR1, ELF2, PUS7, ATAD2, THRAP3, HSP90AA1, RPS3, BRI3BP, CSE1L, KIF4A, DNMT1, PTP4A2, DENND1A, BPTF, RPL28, EMP2, HSPA9, ASPM, CNBP, LARP4B, AOPEP, VPS13D,
RPL12, VDAC2, KIF13A, SIPA1L3, GTF2I, PKM, PTPRG, RPL7A, LMX1B, PHPT1, NCOR1, ATP5MC2, MGMT, NOS1AP, SQLE, RBL1, MZT2A, TMTC2, BIRC6, SYNE2, ETFA, ASH1L, SNRPD2, EIF3B, BCL9L,
CDK19, FGF13, H2AC6, PHACTR4, MYO9B, NBEA, TUBB, NF1, DDX6, DNAJC1, PARD3B, TNPO2, PKN2, MPHOSPH8, APRT, MAP3K3, LRRC58, ENOSF1, BMP7, GAPDH, NSD1, NCAPD2, ELP4, MAP4K3, SLC1A5,
DCAF10, LRPPRC, RPLP1, RFWD3, PIGL, MCCC2, UVRAG, RPL39, YY1AP1, STAU1, SBNO1, NR2F2, ENSA, DLG1, RPLP2, DHDDS, TTC3, RANBP9, GNB1, HEATR6, RAD21, CLPTM1, VPS72, STARD10, FIGN,
UBE2H, SGMS1, TBL1X, TRPM7, SEC61A1, TOP2A, CST3, MYBL1, LARGE1, PRICKLE2, SH3BGRL, TP53, ATXN2, KARS1, TCF12, APPBP2, PBRM1, TFF3, CFAP44, HNRNPU, CNKSR3, GOLGA4, ABCA5, NCKAP5, EDF1,
SSR4, RPL11, UBR3, MAST2, GIGYF2, NFAT5, SLC12A2, EXOC4, MYO5C, RPL27A, RPL30, TRAPPC9, FAF1, TMEM164, XPO4, MCM4, TPT1, CALM2, RNF216, PCSK6, KPNB1, MBNL1, GLCCI1, TNPO1, ATL3,
RSRC1, P4HB, CHLSN, VTI1A, AHNAK, GRB2, PDS5B, RNASE12, HERC1, ARFGEF2, DICER1, ARHGAP24, PHC3, HSPB1, BAZ2B, TTF2, H1-10, CTNNA1, MSH3, AKAP13, ABCC5, ICMT, MACF1, NEDD4L, STK24,
PITPNC1, SPG7, ABHD2, USP34, G3BP1, SHANK2, SSR2, CDC42BPB, COX8A, CAPZB, EIF5B, PRRC2C, COPB2, LNPEP, CD63, KIF20B, PFKL, PTPRA, CSDE1, SETD5, STK38, MAU2, RPL37A, AK1, EEF1D,
GAPVD1, INO80, PRKDC, DHTKD1, NPLOC4, PTBP3, RNF115, CD151, GSPT1, BCL7A, FRYL, SYTL2, ANKS1B, SRRM2, DIDO1, OLA1, BRIP1, RPS2, ENO1, THOC7, UBE2D2, HDLBP, RPL14, NPAS3, THOC2,
XBP1, CBFA2T2, CAMKMT, ZDHHC20, MKI67, SDK1, NHP2, UBE3C, CBX5, ARMC9, SNRNP200, PRKAR2A, AHI1, MACROD2, KDM4B, HMGB1, ATP8B1, NPM1, RPS29, BAZ1B, OPA3, TMPO, TRIP12, HNRNPA2B1, SH3BP5,
EVL, ZNF106, RPS6, TPX2, PPP6R3, CENPF, CELSR2, AGAP1, DYNC1H1, MICU2, KMT2C, CENPP, PABPC1, LLGL2, GTF2IRD2B, GSK3B, SUPT16H, ERBB3, RPLP0, ANLN, SEPTIN6, PRPF3, PSMD5, DTNB, PRPF8,
NCOA6, NRG3, MAP7, SULF2, NTN1, PTGES3, TGOLN2, ESYT1, SMURF2, HSP90AB1, ADARB1, PCNX1, EP400, SDC4, RGS3, GLG1, ATOSA, MYBL2, TFF1, PDS5A, EEF2, ACBD6, TPD52L1, PRC1, SPIDR,
ESR1, HP1BP3, LARP1, PPM1D, FREM2, RAD51C, DIP2C, ECE1, RC3H1, NUP107, SCUBE2, PSEN1, STAG2, USP25, DIP2A, MASTL, TNK2, GNAQ, DCAF7, KAT6B, ZFAND3, SIDT1, SLC24A3, PDIA6, SFPQ,
RABEP1, EHBP1, NUP98, CYB561, TNPO3, ITFG1, TRIM37, ABHD17C, RPL8, PIP4K2A, KNL1, CCSER1, WAC, ARHGAP35, HS3ST3A1, FLNB, ATP6AP1, MZT2B, TOP1, RAB22A, DHRS7B, EPC2, UBR2, TBC1D9, LCORL,
MCM7, AKAP9, NXNL2, RPL32, NFATC2IP, RPRD2, RPS8, SKA2, FANCI, ABHD12, EPB41, RPS9, CACNG4, CADPS2, SYNCRIP, BTBD7, SRSF4, ARID4B, MRPL13, NUCKS1, TUBA1C, PTPRF, SCAI, TNRC6C, RPS20,
NT5DC1, ZSWIM5, FAF2, NOP58, SMYD4, CREBBP, STXBP5, NEK7, H3-3B, COG4, R3HDM2, PRRC2A, PTBP1, FAM120B, IMMP2L, GFPT1, RAP1B, PIK3R1, PRR11, LPCAT1, FNBP4, CDC27, ELOF1, RAB11FIP3, CLDN3,
SENP5, CCDC47, GNPDA1, NECTIN2, KMT2A, NIPBL, PRKCE, ZNF638, SMARCC1, PPDPF, LRIG1, SOS1, NSD2, CLASP2, SIPA1L1, MRTFB, UNK, DDX56, GLE1, PAN3, RPS11, HNRNPD, CLASP1, SERF2, NCAPG2,
RMND1, CERS6, THSD4, CEP350, SYNGR2, FAM222B, TRIM33, RCOR1, ATXN7L1, MAVS, XRCC6, CELSR1, TPM3, SPINT2, PREX1, ADAMTS19, MCM6, SYCP2, ZNF652, PATJ, ZMYM2, TPR, RPL13A, PPP1R12B, DSPP,
EIF2AK1, TUBA1B, TRIM25, CDK13, PLXDC2, LMNB1, TJP1, NDUFAB1, PCYOX1, PPP2R5E, ZER1, TAF3, KPNA2, TUBB4B, RPL15, SNX4, RPS5, ADCY1, RARA, HECTD1, UBE2O, ELAPOR1, POLR2A

Set: MCF7 GIVINOSTAT 100NM 24H
